Gene set: helveticoside-3945
Species: Homo sapiens
Database: Harmonizome dataset CMAP Signatures of Differentially Expressed Genes for Small Molecules
Set type: small molecule perturbation
Association: gene-small molecule associations by differential expression of gene following small molecule perturbation
Measurement: gene expression by microarray

Increased expression (100):
AASS ADM AMOTL2 APOE ARTN ATF3 ATF7IP AVPI1 BCL6 CACNA2D1 CCN1 CCN2 CDK19 CGA CLDN1 CLK1 CLK4 CYP1A1 DCP1A DLX2 DUSP1 DUSP4 EDN1 EED EFNA1
EGR1 EPHA2 ERBB3 ERCC6 FLCN FOS GEM GPRC5A GRB7 H1-6 H2BC8 HBP1 HOXA10 HOXC13 ID1 ID3 IDI2-AS1 IER2 IL6 IP6K2 JAM2 JUN KLF10 KLF6 KLHL24
LINS1 MAFF MAFG MAP3K13 MCL1 MIER2 MXD1 N4BP2L2 NACA NEAT1 NFAT5 NR3C1 NR4A1 NR4A2 NR4A3 OVOL1 OVOL2 PDLIM3 PPP1R15A RASSF1 RGS16 RPS4Y1 RUNX1T1 SCNN1B SERTAD3
SGCD SKIL SLC19A2 SLC30A3 SLC45A2 SLC7A7 SPRY4 STAB2 STX3 TCF25 TFAP2C THAP3 TNFRSF10B TPP1 TXNIP UBE2H VCL YTHDC1 ZBTB43 ZMYM5 ZNF292 ZNF335 ZNF430 ZNF654 ZNF750

Decreased expression (99):
- TNFRSF21 (TNF receptor superfamily member 21)
- PCF11 (PCF11 cleavage and polyadenylation factor subunit)
- PARP16 (poly(ADP-ribose) polymerase family member 16)
- EIF2B3 (eukaryotic translation initiation factor 2B subunit gamma)
- FPGT (fucose-1-phosphate guanylyltransferase)
- RDH14 (retinol dehydrogenase 14)
- TRIM45 (tripartite motif containing 45)
- PPP1R3D (protein phosphatase 1 regulatory subunit 3D)
- ROBO1 (roundabout guidance receptor 1)
- S100PBP (S100P binding protein)
- ADAT1 (adenosine deaminase tRNA specific 1)
- XBP1 (X-box binding protein 1)
- TMA16 (translation machinery associated 16 homolog)
- SLC4A8 (solute carrier family 4 member 8)
- CCP110 (centriolar coiled-coil protein 110)
- PALB2 (partner and localizer of BRCA2)
- ZFP69B (ZFP69 zinc finger protein B)
- TBC1D31 (TBC1 domain family member 31)
- ANKRD46 (ankyrin repeat domain 46)
- ORC3 (origin recognition complex subunit 3)
- BBX (BBX high mobility group box domain containing)
- SCRN3 (secernin 3)
- SLC12A5 (solute carrier family 12 member 5)
- ZNF248 (zinc finger protein 248)
- RUFY2 (RUN and FYVE domain containing 2)
- CORT (cortistatin)
- RNF31 (ring finger protein 31)
- PUS7L (pseudouridine synthase 7 like)
- FAM30A (family with sequence similarity 30 member A)
- SH2D4A (SH2 domain containing 4A)
- ZNF813 (zinc finger protein 813)
- KLHL27 (kelch like family member 27)
- CANT1 (calcium activated nucleotidase 1)
- WDR3 (WD repeat domain 3)
- THAP7 (THAP domain containing 7)
- CYP26A1 (cytochrome P450 family 26 subfamily A member 1)
- SACS (sacsin molecular chaperone)
- POGK (pogo transposable element derived with KRAB domain)
- TRMT1L (tRNA methyltransferase 1L)
- MKKS (MKKS centrosomal shuttling protein)
- PAAF1 (proteasomal ATPase associated factor 1)
- HSPA1L (heat shock protein family A (Hsp70) member 1 like)
- RHOBTB1 (Rho related BTB domain containing 1)
- IRF6 (interferon regulatory factor 6)
- EEF2KMT (eukaryotic elongation factor 2 lysine methyltransferase)
- TBCCD1 (TBCC domain containing 1)
- ZNF23 (zinc finger protein 23)
- IRAK4 (interleukin 1 receptor associated kinase 4)
- NAV2 (neuron navigator 2)
- PRR3 (proline rich 3)
- PIK3R1 (phosphoinositide-3-kinase regulatory subunit 1)
- THYN1 (thymocyte nuclear protein 1)
- ZNF623 (zinc finger protein 623)
- TFB1M (transcription factor B1, mitochondrial)
- ASB13 (ankyrin repeat and SOCS box containing 13)
- RSAD1 (radical S-adenosyl methionine domain containing 1)
- ZBTB24 (zinc finger and BTB domain containing 24)
- TBC1D16 (TBC1 domain family member 16)
- SRD5A3 (steroid 5 alpha-reductase 3)
- NDST2 (N-deacetylase and N-sulfotransferase 2)
- RPP40 (ribonuclease P/MRP subunit p40)
- ANKEF1 (ankyrin repeat and EF-hand domain containing 1)
- OSGEPL1 (O-sialoglycoprotein endopeptidase like 1)
- CDKN2C (cyclin dependent kinase inhibitor 2C)
- SMARCAL1 (SNF2 related chromatin remodeling annealing helicase 1)
- MAT2A (methionine adenosyltransferase 2A)
- IDH1 (isocitrate dehydrogenase (NADP(+)) 1)
- KRCC1 (lysine rich coiled-coil 1)
- POLI (DNA polymerase iota)
- ZNF239 (zinc finger protein 239)
- LOC202181
- ECHDC3 (enoyl-CoA hydratase domain containing 3)
- GEMIN4 (gem nuclear organelle associated protein 4)
- CAMKMT (calmodulin-lysine N-methyltransferase)
- SLC33A1 (solute carrier family 33 member 1)
- PER3 (period circadian regulator 3)
- RFTN1 (raftlin, lipid raft linker 1)
- IMPACT (impact RWD domain protein)
- PAGR1 (PAXIP1 associated glutamate rich protein 1)
- ZBED8 (zinc finger BED-type containing 8)
- PDCD5 (programmed cell death 5)
- CWF19L1 (CWF19 like cell cycle control factor 1)
- THNSL1 (threonine synthase like 1)
- ITPKB (inositol-trisphosphate 3-kinase B)
- LOC730101 (uncharacterized LOC730101)
- FANCF (FA complementation group F)
- CBR3 (carbonyl reductase 3)
- GEMIN6 (gem nuclear organelle associated protein 6)
- FADD (Fas associated via death domain)
- ZC3H4 (zinc finger CCCH-type containing 4)
- ARMCX1 (armadillo repeat containing X-linked 1)
- ANKZF1 (ankyrin repeat and zinc finger peptidyl tRNA hydrolase 1)
- KIZ (kizuna centrosomal protein)
- NOD1 (nucleotide binding oligomerization domain containing 1)
- DET1 (DET1 partner of COP1 E3 ubiquitin ligase)
- BRINP3 (BMP/retinoic acid inducible neural specific 3)
- FAM86B1 (family with sequence similarity 86 member B1 (gene/pseudogene))
- HPS6 (HPS6 biogenesis of lysosomal organelles complex 2 subunit 3)
- TSEN2 (tRNA splicing endonuclease subunit 2)
